# GSE186460 0 V 6 BARICITINIB HUMAN

Organism: Homo sapiens
Source: Enrichr library RummaGEO DrugPerturbations 2025
Set type: genes differentially expressed after treatment with a drug or compound
Resource: https://rummageo.com/

Down-regulated or lower (42):
- AKR1C1 (aldo-keto reductase family 1 member C1)
- ALOX15B (arachidonate 15-lipoxygenase type B)
- CCL20 (C-C motif chemokine ligand 20)
- CHMP1B (charged multivesicular body protein 1B)
- CTAGE8 (CTAGE family member 8)
- CXCL1 (C-X-C motif chemokine ligand 1)
- CXCL8 (C-X-C motif chemokine ligand 8)
- DDX3Y (DEAD-box helicase 3 Y-linked)
- DHRS9 (dehydrogenase/reductase 9)
- EIF3CL (eukaryotic translation initiation factor 3 subunit C like)
- EMC6 (ER membrane protein complex subunit 6)
- FGG (fibrinogen gamma chain)
- H2BC3 (H2B clustered histone 3)
- H3C7 (H3 clustered histone 7)
- IFNGR2 (interferon gamma receptor 2)
- IGFBP3 (insulin like growth factor binding protein 3)
- KDM5D (lysine demethylase 5D)
- MAP1B (microtubule associated protein 1B)
- MED31 (mediator complex subunit 31)
- MT1E (metallothionein 1E)
- NDUFV2 (NADH:ubiquinone oxidoreductase core subunit V2)
- NME1-NME2 (NME1-NME2 readthrough)
- PAPSS2 (3'-phosphoadenosine 5'-phosphosulfate synthase 2)
- PCP4L1 (Purkinje cell protein 4 like 1)
- PEDS1-UBE2V1 (PEDS1-UBE2V1 readthrough)
- PLK2 (polo like kinase 2)
- PNLIPRP3 (pancreatic lipase related protein 3)
- RAB31 (RAB31, member RAS oncogene family)
- SAMD9 (sterile alpha motif domain containing 9)
- SFTPC (surfactant protein C)
- SLC38A1 (solute carrier family 38 member 1)
- TMEM265 (transmembrane protein 265)
- TNFRSF6B (TNF receptor superfamily member 6b)
- TP53INP1 (tumor protein p53 inducible nuclear protein 1)
- TREM1 (triggering receptor expressed on myeloid cells 1)
- TREX1 (three prime repair exonuclease 1)
- TUSC3 (tumor suppressor candidate 3)
- UBD (ubiquitin like modifier D)
- UTY (ubiquitously transcribed tetratricopeptide repeat containing, Y-linked)
- WFDC12 (WAP four-disulfide core domain 12)
- ZFY (zinc finger protein Y-linked)
- ZNF597 (zinc finger protein 597)

Study: GSE186460
